# Pelvic Organ Prolapse Sample GSE151188 1

Organism: Homo sapiens
Source: Enrichr library RNAseq Automatic GEO Signatures Human
Set type: genes differentially expressed between conditions of a GEO RNA-seq study

Up-regulated or higher (250):
RGS18, MT1A, EVX1, MMP25, DGAT1, SERPINB9, ADAMTS4, TREM1, THBS1, DKK1, HK3, CPLX1, SIPA1, SIGLEC9, CUL7, FAM53C, NECTIN2, IRF1, CSF1, ERF, KDM6B, POU2F2, SLC16A3, EFHD2, SNX10,
SLC22A4, RP11-484L7.2, RBKS, SERPINA1, SERTAD1, ADM5, SLC2A6, TNFRSF10B, LYZ, CPS1, MAFK, SDS, CFAP157, NR4A3, LGALS12, TOR3A, CSF3R, CLEC17A, DIO3, ADGRE3, BTBD19, RTL1, EGR2, FPR1, MAFF,
FERMT3, TASL, SECTM1, NAMPT, DYNLT4, LILRA2, IL1B, LRG1, IL18BP, FGR, CD300LB, C1orf162, NPDC1, ITPKC, SELL, RASGRP4, MYO16, ITGAX, GPRC5A, NFKB2, CEP295NL, CD72, SIGLEC16, NLGN2, PLEK,
NFAM1, DOK3, DISC1, CCDC184, SNAI1, SIGLEC7, CDKN1A, ITGB2, SAMSN1, CEMIP2, SEMA6B, C19orf38, ACTG1, CXCL6, FES, CCL19, CCL3L3, LST1, CLEC1A, RNASE2, CH25H, ALKAL2, SELP, FPR2, C2CD4B,
SLC2A3, ANKRD37, TPBG, CNN2, CLEC4E, TMIGD3, WAS, LMTK1, CAPN9, TLL1, ADGRE1, HCK, PNP, LY6E, PRAM1, FCER2, RIPOR2, BCL2A1, FJX1, CCL4L2, LIMD2, ALDH1L1, LILRB3, CD300E, BCL3,
GLIS3, ANPEP, AREG, AC090094.1, NFKBIE, MVP, NCKAP1L, RUNX2, PLA2G7, TNFRSF6B, CXCL1, RELB, PPP1R15B, ZNF331, COL22A1, AC234582.1, CCDC28B, PGAP6, NCOA7, ITGBL1, HAS2, CCDC71L, HELZ2, IL33R, NFKBID,
LY86, TREM2, CXCL11, MAP3K8, AOAH, TAMALIN, SIGLEC12, FCGR1A, PLAUR, AIM2, CCL3, RND1, ACKR1, RELT, COTL1, GAP43, GAPT, PLCB2, IFI30, CD300LF, CXCL8, CEBPD, SLC25A25, STRA6, FCER1G,
MEFV, MYO1F, VPS37B, PFKFB3, MGAM, OLR1, RBP5, SERTAD3, CLC, C5AR1, NNMT, RASD1, SBNO2, CCDC85B, GADD45B, RP11-211G3.2, CXCL3, THEMIS2, CXCL2, SELE, CEBPB, IL6, MNDA, EGR3, SERPINA3,
CCL2, JAK3, C11orf96, OSM, BICC1, PLEKHG4, CLSTN3, TREH, MMP19, SSBP4, TLNRD1, TNFRSF10D, SLC11A1, FCN1, MSC, LIF, BAG3, MLKL, ASL, VCAM1, ASRGL1, SPATA2L, QRFP, WNT2, NLRC4,
PPP1R10, IL10, LAG3, C11orf91, LILRA5, NID2, TCIRG1, FCAR, MMP9, RGS19, ALOX15, SPP1, KLHL3, TRAF4, ICAM1, JUND, AP000925.2, CD1D, HAPLN3, GPX1, DUSP2, FKBP11, FBP1, FAM167B, HS3ST3B1

Down-regulated or lower (250):
AC006449.1, AC006449.2, AC009237.8, AC011290.5, AGAP1, AKR1B10, ANKRD49, ANO1, ANXA8L1, ARL4A, B4GALNT3, BCDIN3D, BCL11B, BCL2L10, BCL2L2-PABPN1, BPGM, C1orf21, C5orf63, CA12, CAMK1D, CBR4, CCDC73, CCL28, CCND1, CCT6A2P,
CELSR2, CENPP, CEP76, CLDN12, COA7, COX18, CTC-359D24.3, CUZD1, CXADR, CXCL14, CYP27C1, CYP2R1, CYP3A7, DEFB1, DPP6, DSC3, DSG1, DSP, DTD2, DYRK2, ECM2, EIF4ENIF1, EMP2, ENTREP1, EPB41L4B,
ETAA1, EXPH5, FAABTP, FABP5, FAM117B, FAM167A, FAM217B, FANCF, FEM1B, FMO3, FOXRED2, GABBR2, GRHL2, GRIP1, GSK3B, GSTA4, GTF3C4, GTPBP10, HES2, HMCN2, HNRNPUL2, HOXA9, HOXB5, HR, HUNK,
IFT70B, IGFBP5, IL20RB, IMPA1P1, IMPACT, IMPG1, IRAK1BP1, IRX6, JPH1, KBTBD7, KCNJ5-AS1, KIAA1143, KLC3, KRT1, KRT10, KRT14, KRT5, KRT6A, KRT6B, KRT6C, LAD1, LGALSL, LPAR6, LTB4R, MAF,
MAGOH2P, MAS1L, MBD2, MCPH1, MED18, MEIS2, METTL8, MFSD6, MOCS3, MR1, MRPS31P5, MRS2, MTND1P23, MTX3, NDRG4, NFATC3, NFX1, NHLH2, NIPAL2, NPR3, NSUN5P1, NUDT12, OGN, OLFM2, PALB2,
PARD6G, PCYOX1, PERP, PEX11B, PGAP4, PGGT1B, PHF24, PJVK, PKP1, PLA2G4F, PMS2CL, PMS2P3, POF1B, POLR3G, PPM1L, PPP1R3E, PPP2R2C, PRRG4, PSAT1, PTPN3, PUM2, RANBP6, RBM43, RHOXF2, RNF141,
RNF152, RP11-119J18.1, RP11-159D12.5, RP11-228M15.1, RP11-266L9.4, RP11-345J4.5, RP11-452D12.1, RP11-475I24.9, RP11-673C5.1, RP4-635E18.9, RP4-798A17.5, RPUSD2, SALL2, SAMD12, SBSN, SC5D, SCN4B, SCYL3, SERPINB5, SERTAD4, SETD6, SHLD3, SLC1A4, SLC25A46, SLC38A1,
SLC44A1, SLC7A5, SLX4IP, SMCR8, SMIM2, SMOC1, SPRR1B, SREK1IP1, ST20, STON2, STOX2, TCEANC2, TENM4, TFAP2A, THUMPD2, TMEM117, TMEM17, TMPRSS11D, TP63, TPTEP1, TRAK1, TRIM29, TTC32, TUBBP5, UBXN7,
VAV3, VDAC1P8, VIPR1, VKORC1L1, VPS36, WDCP, WDR5B, WNT3, XPA, ZBED2, ZBTB24, ZBTB26, ZBTB3, ZBTB33, ZBTB6, ZC3H8, ZDHHC20, ZFP3, ZFR, ZKSCAN4, ZNF12, ZNF133, ZNF197, ZNF208, ZNF234,
ZNF273, ZNF326, ZNF345, ZNF354A, ZNF398, ZNF443, ZNF543, ZNF551, ZNF555, ZNF564, ZNF606, ZNF623, ZNF624, ZNF627, ZNF658, ZNF7, ZNF737, ZNF772, ZNF776, ZNF8, ZNF821, ZNF844, ZNF879, ZSCAN12, ZSCAN4

Study: GSE151188
